Organism: Homo sapiens
Source: Enrichr library LINCS L1000 Chem Pert
Set type: genes differentially expressed after treatment with a drug or compound
Resource: https://clue.io/

Up-regulated or higher (123):
ACVR1, BEX4, FERMT2, PRY, ADRA1A, UBQLN2, CCDC59, ITGB4, ADAMTS8, NPM3, ACOT9, UBR7, FSD1, CEP76, HSPA1L, FOXC2, PRPF18, CCL25, ETV2, ABHD2, PPFIBP1, NR4A3, DIMT1, DPYSL4, PATJ,
CYP1A2, JPT2, ING1, LEPR, PPIA, PAX4, PLS1, PRCP, CDKN2D, DERA, CCDC144A, FAIM, HLF, TGFB2, FLJ42627, CCND1, EPS15, ZWINT, PKP3, UBE2C, CPD, JMJD7, DDX31, KAT7, GUCY1B2,
CSK, NPHP4, HNF4G, KHDRBS3, TCF20, YIPF1, CMAS, WASHC3, GTF2H2B, ARHGAP22, PPFIBP2, GAPDH, ABCA4, AKT1, ALG12, EHD2, AGO2, LMO4, CHMP4A, ATP2A3, BFSP1, DGCR6L, ITGBL1, LRPAP1, MPC2,
IL16, LOC100499177, KDM5B, PLCE1, LOX, NEMP1, GTF2H3, CEP72, KDELR2, APOE, IGKC, C11orf71, RHOV, SLC35A3, GUCY1B1, NR0B2, ELAC2, ARHGAP19, ABR, AASS, NPM1, PID1, NR0B1, NKAPD1, CTRB2,
EPS8L2, ZXDB, CLEC16A, APBA1, GRN, IL13RA1, KCNJ12, AP1S1, CYP2R1, ARHGEF3, ATOSB, PPP6R1, SHTN1, BIRC2, SLC27A3, TLCD3A, POU3F2, APOC1, INF2, TFCP2, NR3C1, PRG4, ZXDC

Down-regulated or lower (117):
EEF1D, CDKL5, POU4F2, ZSCAN2, NPRL3, OGFOD2, ESRRA, BOP1, CAPRIN1, CDC14B, OXA1L, BABAM2, CCL5, GPRC5B, ASB1, CALM3, GATA3, CACNB1, FUT6, HPCAL4, AGL, ZNF821, ZNF862, SOCS2, TJP1,
NFIL3, OXCT1, MYL9, DAG1, RPL23AP7, AMPD2, AOX1, EPHA3, CIB2, HROB, ECEL1, PPP1R7, CEP57, PIK3R3, DEGS1, PLXNA1, ZPBP, POU4F3, ZSCAN12, NUMA1, FLAD1, SLC25A16, STX4, C2CD2, RETREG2,
CLN3, EBP, ZYX, HOXA6, ATP6V1D, BAD, DNPH1, COPB2, TIMM17B, EVA1B, BMP1, CCDC33, NOP14-AS1, PLXNC1, GRB14, LSR, FAS, CAPNS1, PIN1, ARHGAP25, DPY19L2P2, EGFR, FKBP4, CCNC, ADGRB3,
PEBP1, TNFRSF4, KNOP1, FBXO38, ZMYM2, CDK10, FOXO3, ZNHIT6, HCN2, ETS2, ASAP3, MLLT11, ZSCAN18, PTPN1, GABRR2, NPRL2, CASKIN2, APC, PSMB10, DAXX, PIGB, FBRS, GP2, DUSP4, GFI1B,
PTGS1, HNRNPL, FERMT2, CD86, CEACAM5, ALOX5AP, DLD, DNAJC22, STAT5B, CACNA1I, CCDC85B, PSMG1, ZNF79, TOR1A, KCNN2, CDK16, DYNC2LI1

Set: CPC008 A375 24H-vu0418946-2-10.0
